Pdk1 knockout mouse GSE26290 sample 1907
Mus musculus, Enrichr library Gene Perturbations from GEO

Study: GSE26290
Set type: genes differentially expressed after knockdown, knockout, mutation or overexpression of the named gene
Resource: http://www.ncbi.nlm.nih.gov/geo/

Up-regulated or higher (386):
Pmaip1, E430024C06RIK, Tent5a, Camk2n1, Gzmf, Bach2, Ripk4, Csgalnact1, Efcab3, Il23a, Icos, Ccpg1, Abhd4, Cyp2s1, Procr, Spin4, Dapk1, Tmem260, Gm10482, 6430537I21Rik, Cass4, Hpgds, Trf, Gja5, Txnip,
Hic1, Tab2, LOC100505087, Ypel3, Adora3, Ifi209, Lipo1, A430103D13Rik, Vsir, GM19270, Ctnnd2, Klra5, Ctla4, 5730458M16Rik, BC005685, Gcnt2, Gzme, Ttyh3, Hip1r, Dtx4, Cysltr1, AA409587, Mmp9, Kit, Plekhg2,
Ecm1, Klhl24, Parp8, A430108E01RIK, AU020206, Itgae, Gzmg, Nt5e, Plscr4, Pde2a, Gpx8, Sfxn3, Il4, Ahrr, 1200016E24RIK, Mmp13, Irak2, Gm2a, Mxi1, Prss12, Gm12843, Akr1b8, Zfp760, Wls, Pbxip1,
Batf3, D1Ertd646e, Pygl, P2rx7, Myrf, Ripor2, Dsc2, Arap3, Mir1931, Tbc1d4, Phf20l1, Rab20, Tnfrsf22, Cyp2c29, Mtmr9, Slc24a3, Fcho2, Abcb1a, Sult2b1, Cd14, Malat1, Tiparp, Tnfrsf23, Rnase4, Mir155,
AI845619, 2900026A02Rik, Tcp11l2, Maf, Kcnj8, Hrc, Mboat2, A130001G05Rik, Selenop, Glo1, 1700030J22Rik, Cntn1, Mgst2, Cdh17, Septin5, Rhod, 2310031A07Rik, Gm3556, Tmem176b, Mir142, Psg17, Gm4047, Neurl3, AI956758, Cd96,
Cfp, Nrn1, Plxdc2, Lrp12, Gprin3, Pdcd4, Cdc42bpg, Crebrf, Npnt, Hacd4, Fat1, Prnp, Klrb1f, Rexo5, Otos, Mt2, Mtss1, Gzmk, Slc4a4, Cdh1, Epas1, Cpd, Pisd-ps1, 4930520O04Rik, D030041H20RIK,
Ccdc122, Zmat3, 4732419C18Rik, Slc26a11, Irs2, Mamld1, Slc41a2, Rnf128, Havcr2, Dnah12, Plcg2, Tjp1, Crisp1, 9030619P08Rik, Ceacam15, Actr3b, Pik3ip1, Xdh, Il7r, Klrd1, Emp1, Zcchc7, D5Ertd255e, C76662, Pim2,
Cd209a, Pglyrp1, Rabac1, A130009E19Rik, BC022960, D18ERTD232E, Ebi3, 1200015M12Rik, Lilrb4a, AI447881, Vegfc, A030005L19Rik, Fgd5, N4bp2l1, Cpne5, Coch, 5930433N17Rik, Tmem273, Hpn, A130078K24Rik, Gadd45a, Mt1, Dsg2, Papss2, Rnf169,
Adrb1, Nckap5los, Dnm3, Rnf180, Rasa3, P2rx3, Carmil1, Afap1l1, Slco4a1, Sema6d, Gzmc, Fcgr3, Apol7b, Egr1, Fam20a, Tmem71, Etfbkmt, Morc1, Adamts6, Appl2, Pierce1, Olfm1, Scin, Tgfb3, Col6a2,
Pisd-ps3, Shc4, A930024E05Rik, Ctse, Gpr87, Clic5, Gja1, 5830453J16Rik, Pink1, Gm4076, Ccn3, GM19773, Spp1, Gm10392, Gm13238, BB166591, Tnfrsf4, Gpld1, Marcks, Gm20199, H2ac18, Tcfl5, a, Hbp1, Dennd3,
Osgin1, Kctd12, 2610020P09Rik, LOC100504423, H2bc4, Snord89, Tcf7, Ccnb1ip1, Card6, Pdzd9, E330018D03RIK, Xkr6, Gzmn, Cpt1a, AA415038, Alcam, W91776, Arfgef3, B230214O09Rik, Cd55, Myadm, Xist, Calhm5, Ctsg, Dusp3,
Gstm5, Adgrg3, Ca2, Pparg, Cd8a, H1f2, Gvin1, D2Ertd93e, Matn2, Plscr1, Cxcr6, LOC75771, Pram1, Zfp874a, P2ry12, Eva1b, Phc3, Il1r2, Itgb3, Btg1, Chd7, D230040J21Rik, A130012E19Rik, Lypd6b, Tcf4,
Cldn15, Rgs1, Btg2, Trp53inp1, Resf1, Avil, Clnk, Pik3r5, Gramd1a, Garin3, B4galnt2, Pcmtd2, Ahnak2, Lag3, A630026N12Rik, Tcn2, Rasl11a, F630007L15Rik, Gm11346, Bst1, Qpct, LOC100504120, A030007N12Rik, A630023P12Rik, Neat1,
6230424C14Rik, Sestd1, Ret, Nrp1, 9930017N22Rik, BC100530, Sat1, Ltb4r1, Ar, 5830469G19Rik, Asb2, Celf5, D430033H22Rik, P2ry2, Acp3, Ank, Gzmd, B4galnt4, S1pr3, Basp1, Gm19313, 9630010G10Rik, Xlr3b, Tmem181b-ps, D730035F11Rik,
Psg23, Ahr, Gimap6, Sh3bgrl2, Lgals3, 2310035P21Rik, Cd160, LOC100503297, Tmem176a, A130040M12Rik, Dgka, Chst12, E430014B02Rik, Pnpla7, Sqstm1, 5930436O19Rik, A630081D01Rik, Trat1, Rgs10, Bcl2l11, Klhl8, Marchf8, Gzma, Fcer1g, Speer1h,
Gcnt1, Atp6v0d2, Klf11, Mcpt8, Smpdl3a, D130084N16Rik, Gm3924, 9330151L19Rik, Tnfrsf11b, Ctbp2, D1Ertd564e

Down-regulated or lower (214):
2010308F09Rik, 2810416G20Rik, 4930519L02Rik, 9330118I20Rik, 9530053H05Rik, A430093F15Rik, A930006K02Rik, AB124611, Abcg3, Acsl3, Acvrl1, Ada, Adgre5, Adrb2, Agpat3, AI661384, AI844685, Alg13, Arhgap19, Arsb, Art2b, Aurkb, B3gnt3, B4galt4, Baiap3,
Bank1, BC035044, BC147527, Bco1, Bex6, Brip1, Btla, Bub1, Castor1, Ccl4, Ccnb1, Ccnb2, Ccnf, Cd200r4, Cd226, Cd300lf, Cd5, Cd6, Cd72, Cd86, Cdca8, Cdkn2a, Cdkn3, Cebpb, Cenpi,
Cep55, Chac2, Chchd10, Clybl, Cmpk2, Cox7a1, Coxfa4, Crybg2, Cyp2c70, Cyp51, Dapl1, Ddx3y, Ddx43, Dleu2, Dleu7, Dll3, Dnaja4, Dnajc27, E2f2, E2f8, Efcab11, Efcab7, Ehd3, Eif2s3y, Endog,
Eomes, Erdr1x, F2rl3, Fads2, Fcgrt, Galk1, Gemin6, Gen1, Gga2, Gk5, Gm14057, Gm16793, Gm5141, Gm7592, Gpr174, Gpsm2, Gpt2, Grhpr, Gsg1l, Gstk1, Gt(ROSA)26Sor, H3c7, Hcn2, Idh1, Ifit1,
Ifit2, Ifnar2, Igf2bp2, Ighv1-72, Igkv12-46, Igkv15-103, Igkv4-55, Igkv6-15, Igkv6-23, Igkv6-25, Igkv8-30, Iglc2, Iglc3, Iglv1, Insig1, Iqcg, Jchain, Kcnj4, Kdm5d, Khdc1a, Kif11, Kif18b, Kif20a, Kif4, Klhl30,
Klra3, Klra7, Lgr4, Lif, Lipg, LOC100505168, LOC433053, LOC664787, Lonrf3, Lrp8, Ly9, Magea14, Mboat1, Melk, Metrn, Ms4a4c, Mup5, Myl4, Myo7a, Ncapg, Ndufaf6, Nod1, Noxred1, Nqo1, Nt5dc2,
Pakap, Paqr3, Paqr4, Pard6g, Parpbp, Pdlim4, Phf11d, Pld4, Plekhf2, Plxnc1, Pmvk, Pou2af1, Prc1, Prr11, Prr5l, Ptger3, Rad54b, Rfx4, Rgcc, Rpl39l, Rwdd2a, Saxo6, Sell, Sema4a, Sema7a,
Sh2d1a, Siah2, Slc14a1, Slc16a3, Slc4a10, Slc5a6, Slc7a5, Smim33, Spag5, Spc24, Spdl1, Syce2, Tcstv3, Tedc2, Tfb1m, Tgm2, Themis2, Tmem51, Tmem97, Tmtc4, Tnfsf14, Tnp2, Tpi1, Tpst1, Tuba8,
Tyro3, Unc13a, Unc5cl, Usp18, Utp14b, Uty, Wfikkn2, Wscd2, Xcl1, Zbp1, Zc4h2, Zfp52, Zfp994, Zfpm1
